Organism: Mus musculus (genes given as human orthologs)
Source: Harmonizome dataset RummaGEO Gene Perturbation Signatures
Set type: gene perturbation
Association: gene-gene perturbation associations by differential expression of genes across RNA-seq samples from NCBI GEO
Measurement: gene expression by RNA-seq

Increased expression (796):
PACSIN1, TOMM6, PLEKHG2, RAB34, ACTN1, TULP3, GLRX5, LZIC, HIGD1A, ESRP2, VNN1, LAMB1, SRGAP1, GRB14, PLPPR2, CSF1, ME1, THAP1, TTC28, PTK2, LURAP1L, PCGF3, LMTK3, SMAD6, ENPP5,
RRAS2, POLR2M, ACTN4, LIMK2, ADM, SRF, RPLP0, MMP17, PRKD1, HOXA11, DENND2B, COL2A1, COL8A1, EPAS1, PMAIP1, VAMP5, SIPA1L1, TLN2, PALM2AKAP2, KCNJ15, DAB2IP, CNN3, NEDD9, TEAD4, RAPGEF3,
DDA1, IL1R1, PARD3, TUBA1A, PLPP3, ANKRD65, DNAAF6, ETS1, PEG10, MARVELD1, ASAP3, CAPN2, TGFB2, KLF7, FTO, TMEM132C, PGF, TAX1BP3, ENG, CRIP2, ANGPT2, FGFR2, FUCA1, CLDN12, FMOD,
PLXDC2, BEX3, COPS5, FBLN5, GRHPR, NGFR, RET, KLHL26, NFIB, PRRG4, FSTL3, PBXIP1, STK40, KIF1A, POP4, JUP, NCKAP1, TMEM63B, ARL13B, IL7, BCAR1, CDO1, SERPING1, TMSB10, DNPEP,
KCTD17, MMACHC, PALM3, WWTR1, UBTD2, TMEM200C, NDNF, FOSL2, SPHK1, HK1, DCAF4, ZNF507, PAK3, SCAF1, AMOTL2, PDGFRB, JPH2, NHERF2, EIF3H, MAFK, CDKN1A, EHD2, SLC1A6, CLIC4, SNX33,
PRRX1, SPOP, GOLIM4, APOD, CACNG1, ARMCX2, BTG3, IGFBP2, CSGALNACT1, IRAG1, NPNT, PC, GRIA3, JCAD, PARD6G, COL11A1, NMUR1, MYO6, SLC12A4, LEPR, FXYD6, EFNB2, MDM2, TSLIG3A, CACNA1G,
LHFPL1, P3H4, EDN1, ANGPT4, ROBO1, LOX, OGN, MTX1, TRAF4, MDGA1, SGCE, SMURF2, FADS3, FRMD4A, MTHFD1, ARHGEF28, MBD3, LATS2, MRPL51, AKAP12, RRM2, MTNR1B, LXN, ADA, NBDY,
CDKN2B, THSD7A, RPSA, NRCAM, CCDC9B, CFL2, ACTG2, PIK3R3, ITGA11, SLIT3, NELL2, ELP6, BAG3, PLXNA2, PTCHD4, GTF3C1, NOTCH3, NOTCH4, IGFBP7, CTXN1, EFCAB8, SLC44A2, DDB1, CPE, GNG10,
FZD1, LIMA1, ASIC3, ATP1B1, HCFC1R1, MASP1, CORO6, ATOH8, KCTD10, APLP1, PRMT1, SMARCD3, RND3, PDE5A, ZNF365, PLEKHG3, ATP9A, ARHGAP35, EPHB4, TGFA, DUSP1, LGALS1, EFNB1, SNX7, RPL13A,
LIMCH1, AEN, PTPRM, IKBIP, GDF6, TINAGL1, ITGA5, LRRK1, NPDC1, MAFF, CDC42BPG, SBSN, ABLIM1, SELENOM, EPHX2, BCAM, XPNPEP1, SLC27A3, LDHA, MAP4K5, DLG3, MEGF6, ELFN1, RGS4, AIF1L,
SHROOM3, KALRN, PHLDA3, HACD1, RAPGEF4, SLC39A6, TCAF2, PEBP1, TOM1L2, ALDH1A2, SCEL, SLC35E4, HSPB1, POSTN, RGS3, HTRA3, TGFB1I1, FST, FOXD1, EMCN, RABGAP1, CEP170B, ZNHIT6, ARHGEF16, SPAG1,
MYOCD, GRK5, CKMT1B, CTTN, TPM1, S100A10, RPS6, MRPL45, ITGA3, MTERF2, YAP1, AGA, WDR35, PAFAH2, PPM1F, TSR3, RMP64, RBM28, TRPM5, SMAD7, FAABTP, PTPN14, EEF2, IPO4, CDK4,
MYL9, SOX11, ESPN, TSSC4, TMEM150A, ETNK2, CISD3, SPSB1, CUL7, TGFBR3, RXYLT1, SEC63, TSC22D1, EPB41L3, S100A4, PHLDB2, MMP28, PPIL3, SERPINH1, FNDC1, CNN2, PPP1R14B, CCND3, EPHX1, PLPP1,
FKBP1A, SERTAD1, PACSIN3, EHD3, F2R, MSX2, MXRA8, PES1, CRYAB, ERCC5, PRSS23, CALD1, VCAN, ADGRF5, AFF3, DPEP1, PAFAH1B3, UNC119B, PLCD1, ILDR1, MARCHF3, SERPINE2, SYTL1, CREB3, RPL27A,
PPP1R13L, CYB561A3, PLS3, NARS1, TNFRSF11B, SLC35E3, GPR161, SYT13, MICAL3, FADS6, ABRACL, RPS19, ITGB1, FBXO25, ACY1, MRPS11, CDK2AP1, KANK1, PDK4, COL4A2, HIPK1, NIBAN1, XIRP1, EMC4, SVOP,
FLNA, SIX1, KIAA1614, LMO7, THBS2, ITGA1, DSTN, HSPA2, EBF1, AKT1S1, RPS27L, PARM1, LOXL1, NOL7, PIERCE1, MICALL1, HIF1A, RAB4A, AKAP1, CTSL, DDR1, CROCC2, LOXL3, TXNL4A, DET1,
RNF41, TPM2, CCNG1, SEPTIN11, POLR2H, C19orf33, HDAC4, ANXA1, DISP1, BOD1, CSRP1, ARMCX6, FGF13, MGAT5B, CCND1, CAVIN2, RBFOX2, HSP90AA1, CHD3, BSG, MDH2, VIM, PCDH1, KRT7, AKIRIN2,
ATP5F1B, EFEMP2, SAMD4A, ERBB4, PARP3, SPARC, TIMM17A, MED27, PDLIM1, UBAC1, ECRG4, SRPX2, SLC4A4, CCDC80, SLC7A1, ADAMTS9, CELF5, PAWR, LAYN, AHCYL1, CALHM5, ILK, DDIT4L, FBXO10, CSNK1G1,
FKBP10, RGS5, TRNP1, THYN1, TACC2, NPR2, NEXN, TBXA2R, ZNF503, SLC38A2, FAM220A, RAI2, GLI2, MAP7D2, BABAM1, GALR2, RPS3, GCNT2, TMEM98, CNN1, HMGXB3, NDUFA9, BMPR1A, DNAAF5, PCOLCE,
SMG5, IGSF9B, AEBP1, OXR1, EDA2R, NUAK1, HIC1, DCTN4, PIDD1, COL5A1, SLC35D1, CTNND1, S100A3, ORMDL3, SMPD3, XPA, COL24A1, MFAP5, HAPLN1, DPYSL3, TRIM35, CPT1C, PHC2, RIPK3, ADAM19,
TMEM39A, ID4, CYS1, SARS1, COX6A1, COCH, KAZN, SLCO2A1, ACTA2, LRIG3, HES6, S100A11, TPGS1, STXBP6, TRIM7, LOXL4, RADIL, RIPOR1, EEF1G, PRAF2, ASPN, CD151, TJAP1, CNKSR3, NBL1,
ATP6V1D, HIGD2A, AMOTL1, CAV1, GPSM1, NR1D1, NOTUM, APBB2, TNFRSF10B, PPFIBP1, LAMA5, MYLK, DAP, NECTIN1, PIEZO1, ACVR2A, COL5A2, DAPK3, PRKAR1B, PLOD2, ZNF697, LHX1, ARHGAP29, SLC2A10, HEATR5B,
STOX2, RNF187, FSCN1, PPME1, TRIM26, HBEGF, PATJ, PDRG1, PLEKHA7, ARSJ, SESN2, CSRP2, CNOT12, BMP1, BICD2, PDLIM2, CHST7, FOXC2, ARHGEF17, AOC3, TOP3B, IL6ST, CACHD1, SCN2A, NID2,
GYS1, SAMHD1, PLEKHG6, FAM216A, CTNNAL1, PPP1R10, SMOC2, ABCB11, NXN, GGT7, SORBS2, MSRB3, HOXC11, UNC13B, TAGLN, CLTB, GNE, ZBTB47, NDUFB6, PSRC1, SEMA3B, COBLL1, ERRFI1, ECE1, SNTG1,
DNAJB5, DYNC1LI1, IGSF3, CADM4, AFAP1, PTCH1, PLAGL1, S100A6, RASSF1, SP9, DLC1, CDH2, ANKRD29, CRISPLD2, EFS, S100A16, QSOX1, PLOD3, MARK1, COL4A5, SYDE1, SLC4A2, VGLL3, BMAL1, RBM19,
FBXW9, MYOM1, KCNJ12, SFRP1, RHOJ, RYK, PLAC8, NNMT, FYRD1, SGTA, CACNB2, LYNX1, PMEPA1, NDUFS4, PDLIM5, NIBAN2, SMCR8, CTR9, INKA2, TMTC3, PPL, KCTD5, LAMA4, FGD3, PCOLCE2,
ITGB1BP1, CCS, ANXA2, HDAC7, DSC3, ECHDC3, CD80, CRY1, LRRC32, RAB30, TENT5B, PMM1, ANAPC16, OTOG, IGF2, ITM2A, ALPL, PPP2R5D, PHGDH, KCTD11, HNF1A, COL4A1, LENG1, PTPRF, TRIM32,
BUD31, CENPT, ABLIM3, UNC5C, PRPSAP1, MPI, CCDC124, GPRIN3, WHRN, NCBP1, HSPB6, FHIP1A, C14orf119, ARHGAP23, RAB3B, RUSC2, BMP8B, SLC45A3, ITIH2, FAM149A, IGFBP3, EPN2, UTP4, RCAN2, DCXR,
NRP2, EVA1C, MCC, CD24, SH3BP4, SNRPN, PTK7, ZNF462, H2AC4, WNT11, MRPL21, HOXC13, PRKCSH, GOT2, SSBP2, ANK3, MEA1, RSU1, ADAMTS5, TCAF1, FLT4, CAVIN1, RTN4, RNF181, SIAH1,
SLCO3A1, APBB1, SDHAF2, HMGN3, GAPDH, PTGIS, ST3GAL2, HSPB8, SRPX, NDN, VDR, LMTK2, RAB21, COL10A1, SDC2, RARG, ADAMTS12, PCDH9, PARVA, KTI12, TMEM38A, PLIN2, TSPAN9, PLEKHF1, MYADM,
TNN, DBN1, TACR1, CAVIN3, LAMC1, RHOC, OLFML2B, PEAR1, STON1, PDHA1, PTP4A3, PHB1, GSN, GLRX3, GALM, OSBPL5, RPS2, DLG1, MAP6, NECTIN3, CGREF1, SKIC8, CCDC137, AK1, ELOVL4,
GLIS3, MPRIP, PRICKLE2, AIMP2, ARHGEF18, GPX8, PICALM, SUOX, GNAI1, CYYR1, FAH, SVEP1, THSD4, ZNF428, OTUB1, MYORG, OMD, RNF19A, PIK3C2A, ARHGEF26, DTNA

Decreased expression (846):
ABCA2, ABCA7, ABCB7, ABCC3, ABCG1, ABHD12, ABHD2, ABI3, ABTB1, ACAT1, ACLY, ACSL3, ACTR5, ADAM10, ADAP2, ADCY7, ADGB, ADO, ADRA2C, AGL, AGO3, AGPS, AK8, AKAP10, AKAP13,
AKIRIN1, AKR1A1, ALCAM, ALDH1L1, ALDH2, ALDH9A1, ALDOC, ALG6, ALOX5AP, ALS2CL, ALYREF, ANAPC15, ANKFY1, ANKS1A, ANKS6, ANKZF1, AP1G1, AP1G2, AP2M1, AP3B1, AP4M1, APOE, ARFGEF3, ARHGAP11A, ARHGAP39,
ARHGAP9, ARHGEF1, ARHGEF3, ARID1A, ARID3B, ARL11, ARL4C, ARL6IP1, ARL8B, ARPC3, ARRB1, ARRB2, ARRDC1, ASAH2, ASAP1, ASB10, ASF1B, ATAD2, ATAD5, ATF5, ATMIN, ATP13A2, ATP1A3, ATP2A3, ATP2B1,
ATP6AP2, AVL9, B3GNT7, B3GNT8, B4GALT5, BAZ1B, BAZ2B, BBX, BCL2L11, BEND4, BHLHE40, BIN1, BIN2, BIRC5, BLMH, BLNK, BLTP2, BLVRA, BLVRB, BORA, BRINP3, BRIP1, BSN, BTK, BUB1,
BUB1B, C11orf87, C19orf38, C1QB, C1QC, C2CD3, C3AR1, C5orf34, C6orf62, CABIN1, CACNA1A, CACNA1D, CADM1, CALR, CAMK1, CAMK1D, CANX, CAPRIN2, CAPZA1, CARD9, CASP2, CASP7, CASP8AP2, CBR3, CBX3,
CCDC117, CCDC71L, CCNA2, CCNE2, CCNF, CCNI, CD244, CD300A, CD33, CD4, CD53, CD5L, CD68, CD84, CDC25B, CDC45, CDC6, CDCA5, CDCA7, CDCA7L, CDHR3, CDK1, CDR2L, CDS1, CDS2,
CENATAC, CENPA, CENPE, CENPF, CEP78, CHAF1A, CHAF1B, CHEK2, CHTF18, CIT, CLCN4, CLEC4F, CLEC7A, CLK2, CLN3, CLN6, CLN8, CMTM6, CNOT1, CNTLN, CNTRL, CORO7, COTL1, CRACR2A, CRAT,
CREG1, CRLF2, CSE1L, CSK, CSMD1, CTBP1, CTCF, CTDP1, CTDSP1, CTSA, CTSB, CTSD, CTSH, CTSO, CTSS, CUL9, CX3CR1, CYB561D1, CYP1B1, CYP51A1, CYSLTR1, CYTH4, DAGLA, DCK, DDX11,
DEK, DENND10, DENND1C, DENND4B, DENND6A, DEPDC1, DHCR24, DHDDS, DHDH, DICER1, DIRAS2, DLGAP5, DMXL2, DNAJC3, DNASE2, DNM1, DNMT1, DNMT3A, DOCK11, DOCK2, DOCK8, DOP1B, DPY19L1, DTL, DUT,
E2F2, ECM1, ECT2, EEA1, EGR1, EID3, EIF2AK4, EIF4G3, ELAPOR2, ELF4, ELOVL6, ELOVL7, EML1, EPM2A, ERCC6L, ERI1, ERO1B, ESYT1, ETV3, EVI2A, EVI2B, EVL, EXOC6, EYA1, FABP5,
FADS1, FAM111A, FAM3C, FAM78A, FANCA, FANCD2, FAR1, FASN, FBLIM1, FBXO3, FBXO5, FBXW4, FCHO1, FCRL2, FDFT1, FDPS, FEN1, FES, FHOD1, FIGNL1, FLI1, FMNL1, FMNL3, FNBP1, FNDC3A,
FOXM1, FRAT2, FTL, FUBP1, FUCA2, G2E3, GABRB3, GADD45A, GAK, GALNS, GAS2L3, GATM, GCC2, GCLM, GGT5, GGTA1, GKAP1, GLA, GLB1, GLTP, GM2A, GNB4, GNG2, GNPTAB, GPNMB,
GPR149, GPR26, GPR65, GPR82, GPSM3, GRB2, GREM1, GRN, GTPBP1, GUSB, H3-3A, HACD4, HAT1, HAUS6, HAVCR2, HEBP1, HELLS, HEXA, HEXD, HFE, HGSNAT, HIRIP3, HJURP, HK2, HK3,
HLA-DMB, HLTF, HMGB1, HMGCR, HMGCS1, HMGN2, HMMR, HNRNPA2B1, HNRNPDL, HNRNPUL2, HPF1, HPRT1, HPS3, HPSE, HSP90B1, HSPA5, HTATIP2, IDE, IDH2, IDI1, IGF1, IL10RB, IL11RA, IL18BP, IL4R,
IL7R, INCENP, INSIG1, INTU, IQGAP1, IQGAP2, IRAG2, IRAK1, IRF5, IRF8, ISYNA1, ITGAM, ITGAX, ITGB2, ITGB3, ITM2B, ITPR2, ITPRIPL1, IVD, IVNS1ABP, JAK3, KCNB2, KCNK6, KIAA0930, KIF11,
KIF16B, KIF20A, KIF20B, KIF21B, KIF23, KMT5C, KNSTRN, KPNA2, KRAS, LAMP1, LAMP2, LAPTM5, LAT2, LBP, LDLR, LDLRAD3, LHFPL2, LHPP, LIG1, LIPA, LMAN2L, LMNB1, LMO2, LRMDA, LRP8,
LRPAP1, LRRC27, LSS, LTC4S, LY86, LYST, MACIR, MAD2L1, MAFB, MAFG, MAMLD1, MAN1A1, MAN2B1, MAN2C1, MANBA, MAP3K3, MAP4K2, MAPK3, MARCHF1, MARCHF8, MAST3, MB21D2, MBP, MCM10, MCM2,
MCM3, MCM4, MCM5, MCM6, MCM7, MCOLN3, MCPH1, MCTP1, MDC1, MEF2C, MEF2D, MERTK, METTL4, MEX3B, MGAT4A, MGST1, MID1IP1, MILR1, MIP, MKI67, MMD, MMP12, MMP8, MOCOS, MPHOSPH8,
MRE11, MSMO1, MSRB2, MTHFS, MVD, MYBL2, MYL12B, MYO1F, MYO7A, MYO9B, NAA40, NAA50, NAA60, NAGA, NAGLU, NAP1L1, NAPRT, NASP, NAV1, NBEAL2, NCAPD2, NCAPG, NCAPH, NCKAP1L, NCOA7,
NDC80, NDUFS5, NEIL3, NFAM1, NFATC1, NFIC, NFXL1, NFYA, NHSL3, NICOL1, NIN, NIPA2, NIPSNAP1, NME3, NOTCH1, NPTXR, NQO1, NR1D2, NRROS, NSD2, NSDHL, NT5C2, NT5DC1, NTPCR, NUCKS1,
NUP155, NUP62, NUP85, NUSAP1, OCIAD2, OGA, OGT, OS9, OSGEP, OSTF1, OSTM1, OTUD4, OTULINL, OXSM, P2RX7, P2RY13, P2RY6, PADI2, PAG1, PANX1, PAQR4, PAQR7, PARP16, PARVG, PAXIP1,
PBK, PCCA, PCDHGC3, PCF11, PCLAF, PCNA, PCNT, PCYT2, PDE1B, PDE8B, PDIA3, PDLIM4, PDPN, PDS5A, PDXK, PDZK1IP1, PELP1, PEX7, PF4, PGD, PHACTR2, PHF1, PHYH, PIAS1, PIF1,
PIK3C3, PIK3CD, PIK3CG, PIP4P1, PIR, PKN1, PKN3, PKP4, PLAU, PLCB2, PLCG2, PLD3, PLD4, PLEKHF2, PLEKHO1, PLK1, PLK3, PLTP, PLXDC1, PLXNB2, PLXNB3, PLXNC1, PMF1, PNISR, PNKP,
PNN, POC1B, POGLUT3, POLA1, POLA2, POLD1, POLD3, POLR3G, PON3, POU6F1, PPM1H, PPP1R3B, PPP1R9A, PPP2R5C, PRAM1, PRC1, PRCP, PRDX1, PRDX5, PRG4, PRIM1, PRKAR2B, PRKCB, PRKCH, PRKG2,
PSAP, PSEN2, PSIP1, PTGER2, PTGR3, PTGS1, PTK2B, PTPN1, PXN, PYGL, QPCT, RAB3D, RAB3GAP1, RAB7A, RAB8B, RABL6, RACGAP1, RAD21, RAD51, RAD54L, RALGPS2, RAP2B, RASAL3, RASGRP2, RASSF2,
RBBP5, RBL1, RBL2, RCAN3, REXO2, RFC1, RFC2, RFC3, RGL2, RIPK1, RMND5A, RNF128, RNF13, RNF38, RRAGC, RREB1, RSBN1L, RTN4IP1, RXRA, S1PR1, SAFB2, SASH3, SCAF11, SCAMP2, SCAMP5,
SCLY, SCN3B, SDCBP, SDF2L1, SDHA, SDR42E1, SEC16A, SEL1L, SEL1L3, SELENOF, SELENOK, SELPLG, SEMA7A, SEPHS2, SEPTIN6, SERPINB2, SESN1, SETDB2, SFMBT1, SFXN5, SGCB, SGK3, SGO2, SGPL1, SH2D3C,
SIAE, SIPA1, SKA1, SLA, SLC16A7, SLC16A9, SLC18A1, SLC22A23, SLC23A2, SLC24A5, SLC25A45, SLC29A3, SLC30A1, SLC30A5, SLC35F6, SLC38A1, SLC40A1, SLC43A2, SLC43A3, SLC45A4, SLC71A1, SLC7A7, SLC8A1, SLC9A7, SLK,
SMARCC2, SMC2, SMC4, SMC5, SMCHD1, SMPDL3A, SNAP23, SNX29, SNX9, SOAT1, SORL1, SOX15, SPAG5, SPC25, SPECC1, SPEG, SPTSSA, SQLE, SQOR, SREBF2, SRRM1, SRRM2, SRSF2, SSR1, STAC2,
STARD4, STARD9, STEAP3, STIL, STK4, STMN1, STRADB, STX2, STXBP2, STXBP5, SV2A, SYNGR1, SYNGR2, SYNJ1, SYT8, TACC3, TAF1, TAF4, TAL1, TALDO1, TANC2, TBC1D22A, TBC1D23, TBC1D31, TBC1D4,
TBC1D9, TCP11L1, TECPR1, TENT2, TEX2, TFDP1, TGFBR1, THOC2, TIFAB, TIMELESS, TIPE2, TK1, TK2, TLCD2, TLE4, TLE5, TLK1, TMED10, TMEM106A, TMEM135, TMEM164, TMEM175, TMEM179B, TMEM268, TMEM271,
TMEM273, TMEM50B, TMEM86A, TMPO, TMX4, TNFRSF13B, TNFRSF1A, TNFRSF21, TOP2A, TOPBP1, TPP1, TPRA1, TPX2, TRAM1, TRAPPC10, TRAPPC14, TREM2, TRERF1, TRH, TRMT2B, TSPAN11, TSPAN14, TTC21A, TTC7A, TTF2,
TTLL4, TTYH2, TXNIP, TYMS, TYROBP, UBASH3B, UBE2C, UBE2E3, UCP2, UHRF1, UNC119, USP1, USP28, USP7, USP8, VAMP3, VCP, VMA22, VPS4B, VPS8, VRK3, VWF, WASHC4, WDFY2, WDR41,
WDR5, WDR76, WDR90, WWP2, XIAP, XPO1, XTBD1, XXYLT1, ZBTB8A, ZC3H3, ZC3H6, ZDHHC1, ZDHHC14, ZFP36, ZFP36L1, ZNF217, ZNF362, ZNF516, ZNF652, ZWILCH, ZYG11B

Set: GSE167886_2_v_1_chd7_mouse
osteo strain c57bl/6 bone marrow mesenchymal stem cells age 4 weeks old induction wt vs adipo strain c57bl/6 bone marrow mesenchymal stem cells age 4 weeks old induction chd7 ko (RummaGEO, )
Study: GSE167886
Link: https://rummageo.com/term-search?q=GSE167886
